Organism: Rattus norvegicus
Source: Enrichr library TG GATES 2020
Set type: genes differentially expressed in rat or human cells and tissues after a compound
Resource: https://toxico.nibiohn.go.jp/english/

Genes (126):
- Ablim3 (actin binding LIM protein family, member 3)
- Acat2 (acetyl-CoA acetyltransferase 2)
- Acer2 (alkaline ceramidase 2)
- Acsl3 (acyl-CoA synthetase long-chain family member 3)
- Acss2 (acyl-CoA synthetase short-chain family member 2)
- Arhgef3 (Rho guanine nucleotide exchange factor 3)
- Armcx1 (armadillo repeat containing, X-linked 1)
- BCL2A1A
- Bmpr2 (bone morphogenetic protein receptor type 2)
- Bnip3 (BCL2 interacting protein 3)
- C1qa (complement C1q A chain)
- C1qc (complement C1q C chain)
- Ca3 (carbonic anhydrase 3)
- Ccdc34 (coiled-coil domain containing 34)
- Ccnd1 (cyclin D1)
- Cd74 (CD74 molecule)
- Cd86 (CD86 molecule)
- Cdkn1a (cyclin-dependent kinase inhibitor 1A)
- Clca2 (chloride channel accessory 2)
- Cln8 (CLN8, transmembrane ER and ERGIC protein)
- Cpt1a (carnitine palmitoyltransferase 1A)
- Crem (cAMP responsive element modulator)
- Ctsl (cathepsin L)
- Cux2 (cut-like homeobox 2)
- Cyp2d4 (cytochrome P450, family 2, subfamily d, polypeptide 4)
- Cyp51 (cytochrome P450, family 51)
- Ddit3 (DNA-damage inducible transcript 3)
- Deptor (DEP domain containing MTOR-interacting protein)
- Dixdc1 (DIX domain containing 1)
- Dtx4 (deltex E3 ubiquitin ligase 4)
- Edc3 (enhancer of mRNA decapping 3)
- Edem1 (ER degradation enhancing alpha-mannosidase like protein 1)
- Eif4ebp3 (eukaryotic translation initiation factor 4E binding protein 3)
- Epha3 (Eph receptor A3)
- Erg28 (ergosterol biosynthesis 28 homolog)
- Etv3 (ETS variant transcription factor 3)
- Fam117b (family with sequence similarity 117, member B)
- Fam180a (family with sequence similarity 180, member A)
- Fbxo30 (F-box protein 30)
- Fdft1 (farnesyl diphosphate farnesyl transferase 1)
- Fdps (farnesyl diphosphate synthase)
- Fgl2 (fibrinogen-like 2)
- Fkbp5 (FKBP prolyl isomerase 5)
- Flcn (folliculin)
- Fmo2 (flavin containing dimethylaniline monoxygenase 2)
- Fnip1 (folliculin interacting protein 1)
- Foxa2 (forkhead box A2)
- Gabarapl1 (GABA type A receptor associated protein like 1)
- Gadd45a (growth arrest and DNA-damage-inducible, alpha)
- Glyatl2 (glycine-N-acyltransferase-like 2)
- Gpr146 (G protein-coupled receptor 146)
- Hamp (hepcidin antimicrobial peptide)
- Hmgcr (3-hydroxy-3-methylglutaryl-CoA reductase)
- Hmgcs1 (3-hydroxy-3-methylglutaryl-CoA synthase 1)
- Hmox1 (heme oxygenase 1)
- Hsd17b7 (hydroxysteroid (17-beta) dehydrogenase 7)
- Hspb8 (heat shock protein family B (small) member 8)
- Id2 (inhibitor of DNA binding 2)
- Idi1 (isopentenyl-diphosphate delta isomerase 1)
- Il6r (interleukin 6 receptor)
- Il6st (interleukin 6 cytokine family signal transducer)
- Insig2 (insulin induced gene 2)
- Kcnj15 (potassium inwardly-rectifying channel, subfamily J, member 15)
- Kcnj8 (potassium inwardly-rectifying channel, subfamily J, member 8)
- Klf13 (KLF transcription factor 13)
- Klf6 (KLF transcription factor 6)
- Klf9 (KLF transcription factor 9)
- Lgalsl (galectin-like)
- Lgr4 (leucine-rich repeat-containing G protein-coupled receptor 4)
- Lifr (LIF receptor subunit alpha)
- LOC102554398
- Lpin1 (lipin 1)
- Lpxn (leupaxin)
- Lrrfip1 (LRR binding FLII interacting protein 1)
- Lyst (lysosomal trafficking regulator)
- Msmo1 (methylsterol monooxygenase 1)
- Mt2 (metallothionein 2)
- Mtss1 (MTSS I-BAR domain containing 1)
- Mvd (mevalonate diphosphate decarboxylase)
- Nampt (nicotinamide phosphoribosyltransferase)
- Nfil3 (nuclear factor, interleukin 3 regulated)
- Oaf (out at first homolog)
- Paqr7 (progestin and adipoQ receptor family member 7)
- Pcsk9 (proprotein convertase subtilisin/kexin type 9)
- Pfkfb1 (6-phosphofructo-2-kinase/fructose-2,6-biphosphatase 1)
- Pkp2 (plakophilin 2)
- Pla2g12a (phospholipase A2, group XIIA)
- Pla2g15 (phospholipase A2, group XV)
- Pld1 (phospholipase D1)
- Plin3 (perilipin 3)
- Pmvk (phosphomevalonate kinase)
- Polg2 (DNA polymerase gamma 2, accessory subunit)
- Polr1g (RNA polymerase I subunit G)
- R3hdm2 (R3H domain containing 2)
- Rab30 (RAB30, member RAS oncogene family)
- Rapgef4 (Rap guanine nucleotide exchange factor 4)
- Rcan1 (regulator of calcineurin 1)
- Ripk2 (receptor-interacting serine-threonine kinase 2)
- Rad1 (RAD1 checkpoint DNA exonuclease)
- RT1-Da (RT1 class II, locus Da)
- Sdc4 (syndecan 4)
- Secisbp2l (SECIS binding protein 2-like)
- Slc13a4 (solute carrier family 13 member 4)
- Slc2a5 (solute carrier family 2 member 5)
- Slc34a2 (solute carrier family 34 member 2)
- Smad7 (SMAD family member 7)
- Spsb4 (splA/ryanodine receptor domain and SOCS box containing 4)
- Sqle (squalene epoxidase)
- Stard13 (StAR-related lipid transfer domain containing 13)
- Dst (dystonin)
- Tfap4 (transcription factor AP-4)
- Tlcd1 (TLC domain containing 1)
- Tlr8 (toll-like receptor 8)
- Tmbim7 (transmembrane BAX inhibitor motif containing 7)
- Tmcc3 (transmembrane and coiled-coil domain family 3)
- Tmem106b (transmembrane protein 106B)
- Tp53inp1 (tumor protein p53 inducible nuclear protein 1)
- Tsc22d2 (TSC22 domain family, member 2)
- Tuba4a (tubulin, alpha 4A)
- Tubb2a (tubulin, beta 2A class IIa)
- Ube2b (ubiquitin-conjugating enzyme E2B)
- Xiap (X-linked inhibitor of apoptosis)
- Xkr8 (XK related 8)
- Yeats4 (YEATS domain containing 4)
- Zfp618 (zinc finger protein 618)
- Zfyve26 (zinc finger FYVE-type containing 26)

Gene list: 6hr gefitinib
